Organism: Homo sapiens
Source: Enrichr library LINCS L1000 Chem Pert
Set type: genes differentially expressed after treatment with a drug or compound
Resource: https://clue.io/

Up-regulated or higher (27):
TAFAZZIN, DYNLT3, LHCGR, CDK1, AKR1C3, CCHCR1, HNRNPH2, SMNDC1, GTF2H2B, ASB4, EXOSC4, SYT1, SYT11, CTRB2, ITCH, ATXN10, GNL3L, COG7, KCND3, FOXC2, IL16, GULP1, CDK18, CAPZA2, NFIB,
ADRA1A, TXNRD1

Down-regulated or lower (10):
CEP72, NRSN2, ARHGAP33, CASP10, ACKR4, CRB1, AFF1, NFX1, CD53, CD55

Gene list: CPC008 PC3 6H-BRD-K90912239-10.0
